BRD-K28610502_-666_MCF7_24.0_h_10.0_um
Homo sapiens, Harmonizome dataset LINCS L1000 CMAP Signatures of Differentially Expressed Genes for Small Molecules

Set type: small molecule perturbation
Association: gene-small molecule associations by differential expression of gene following small molecule perturbation
Measurement: gene expression by L1000 assay

Increased expression (82):
ATP6V1D, OLFM4, AMIGO2, FHL2, H2BC8, 1060P11.3, GPR87, MICAL2, SQSTM1, PLAU, TM4SF1, FOSL1, LCN2, CLTB, XIST, CAMK2N1, KRT7, ZNF91, TNFRSF12A, MUC2, PHLDA2, ENO2, CD9, GADD45A, VEGFA,
ITGA3, GDF15, GPRC5A, NFKBIA, SDC4, MFAP5, F2RL1, DUSP4, TRAF5, INHBA, BNIP3L, KLF6, PIM1, PAWR, DUSP5, ITGA5, IFI27, UCHL1, PLIN2, ANXA1, BASP1, LAMC2, ATP1B1, VEGFC, ASNS,
SAT1, CD59, L1CAM, LGALS3, SIK1, KLF4, RND3, GAGE3, LPIN1, PDGFA, MXI1, VAT1, AREG, TMEM158, DARS1, MIR22HG, DDIT4, FOSL2, AHNAK2, S100P, MAFF, IER5, NEAT1, AKT3, SERPINE2,
CDKN1A, SMAD3, CAPN2, TGFBI, NT5E, OPTN, YPEL5

Decreased expression (78):
ADI1, ALDH9A1, ASF1B, ATAD2, ATF5, BIRC5, BLM, CASP2, CCNA2, CDC25A, CDC6, CDK1, CDK6, CENPM, COL3A1, CSRP2, CYBA, DCK, DLGAP5, DTL, EIF5A, FABP5, FASN, FEN1, GINS1,
GINS2, GNG11, GPER1, H2BC12, HOPX, HOXC10, HOXC6, IGFBP5, ISOC1, ITGAE, KCTD12, KDM5D, LAGE3, LIG1, LMNB1, MAD2L1, MCAM, MCM10, MCM3, MCM5, MCM7, NCAPD3, NCAPH, NFIB, OLFM1,
PBK, PCNA, PLK1, POLE2, POLR2L, PPIF, PRC1, PRDX4, PRIM1, RFC2, RFC5, SELENOW, SKP2, SLC15A2, SLC4A4, SNRNP25, SPAG5, SPARCL1, STMN1, SUV39H1, TK1, TMEM14A, TMPO, TOP2A, TRIP13,
TSPAN13, TYMS, ZWINT
